Organism: Homo sapiens
Source: Enrichr library LINCS L1000 Chem Pert
Set type: genes differentially expressed after treatment with a drug or compound
Resource: https://clue.io/

Up-regulated or higher (20):
CAV1, CAV2, CCND1, CEACAM6, CFI, CRISP3, CTSK, EREG, GMDS, GPX1, MSX1, NELL2, PPBP, RBM6, SELENOP, SELL, SPAG4, SRSF11, TUBB2A, UBE2E3

Down-regulated or lower (33):
- ADH5 (alcohol dehydrogenase 5 (class III), chi polypeptide)
- AOC1 (amine oxidase copper containing 1)
- ATF3 (activating transcription factor 3)
- BEX1 (brain expressed X-linked 1)
- CA12 (carbonic anhydrase 12)
- CCL5 (C-C motif chemokine ligand 5)
- CNN1 (calponin 1)
- CPA3 (carboxypeptidase A3)
- DES (desmin)
- EFEMP1 (EGF-like fibulin extracellular matrix protein 1)
- FBLN1 (fibulin 1)
- FGFR3 (fibroblast growth factor receptor 3)
- FGL2 (fibrinogen like 2)
- GADD45B (growth arrest and DNA damage inducible beta)
- HSPB8 (heat shock protein family B (small) member 8)
- ICAM1 (intercellular adhesion molecule 1)
- IFI44L (interferon induced protein 44 like)
- IGFBP3 (insulin like growth factor binding protein 3)
- INAVA (innate immunity activator)
- IPO13 (importin 13)
- IRAG2 (inositol 1,4,5-triphosphate receptor associated 2)
- KIT (KIT proto-oncogene, receptor tyrosine kinase)
- LMO4 (LIM domain only 4)
- NDRG2 (NDRG family member 2)
- NEDD4L (NEDD4 like E3 ubiquitin protein ligase)
- PDZK1 (PDZ domain containing 1)
- RGS16 (regulator of G protein signaling 16)
- RPS11 (ribosomal protein S11)
- TLK2 (tousled like kinase 2)
- TNFAIP3 (TNF alpha induced protein 3)
- TPSAB1 (tryptase alpha/beta 1)
- TPSB2 (tryptase beta 2)
- TRD (T cell receptor delta locus)

Gene list: LJP009 HA1E 24H-GDC-0879-3.33
